Organism: Homo sapiens
Source: ChEA3 benchmark signatures
Content: genes that go down after a single transcription factor is knocked out, knocked down or overexpressed (GEO study)

Genes (331):
OASL, LINC00052, PIGH, TIPE1, KRTDAP, SMKR1, HS6ST2, CPNE1, ZNF750, RRM2B, NBPF8, DLGAP5, CKMT1A, S100A7, VRK1, ASPM, RAB28, NTAQ1, CENPQ, RFC5, CDC25B, NUP85, PBK, NUDT21, TMEM14B,
SCD, TMEM97, CDCA3, SF3A3, ABCB10, CKS1B, SGO2, TOB1, GPT2, BRCA2, PSMG3, HJURP, SLC15A3, TRMT61B, CPNE3, NCAPH, SLC10A3, YWHAQ, RFC4, TNNT1, CENPK, ZFAND2A, MYL6B, THAP9-AS1, ITGB6,
LXN, ZNF367, KIF4A, USP1, KIF11, CENPM, GTF2H2, LRR1, NOB1, MOGS, SLC35B1, FBXO5, CRYBG1, TFAP2C, FRMD6, AOX1, SPC25, KIF22, MND1, NBPF1, EFHD1, STIL, NEURL1B, ATL2, OIP5,
MTX1, DDIAS, MAD2L1, CYSRT1, TMPO, HMMR, RNF138, DNA2, PRIM1, CCNA2, RGS10, MCM2, GIMAP2, BUB3, LPP-AS2, S100A14, GBP1, DCTPP1, TMEM45A, TPX2, CCNI, ADIRF, AIDA, H19, KIF2C,
ST6GALNAC2, PREX1, CCNB1, HAUS1, LSM5, SLC39A7, NHP2, PDZK1, TOP2A, DEGS1, DBF4, GID8, APOBEC3B, CENPF, KIF18B, KRT13, SLC16A6, TRAPPC11, RAB39B, MT1X, RACGAP1, APPL2, NCAPD2, PSTPIP2, CAP2,
B3GALNT1, HCAR3, SLC16A4, WARS1, KRT17, BCAR3, ANXA9, ALDH3B2, BAMBI, SMC2, SDHAF3, TENT5C, LINC01492, MT2A, ZWILCH, CDC26, MSMB, PLK4, PRR15L, VPS35, PTTG1, MEST, POLE2, AMZ2, PBX1,
GEN1, PSENEN, CENPW, CCNE2, RNF166, NUF2, CHEK1, KRT80, RAD51AP1, CCL5, UGT2B4, NUAK2, CELSR2, KNSTRN, ELAPOR1, ATP5MC1, GPR137C, DHRS3, ANXA3, KRT20, LBR, COQ5, RAD54B, MAGEB18, TRIM22,
UMAD1, FADS1, CEP55, SKA3, RBX1, METAP2, CSTA, CDKN3, SPRR1B, CHAMP1, TRIP13, S100A13, SAMD8, CCDC83, S100A2, SHC4, HGS, KRT6A, CCDC122, TUBG1, GPR87, CAPG, SLC16A2, RUMY4, NUSAP1,
TCEAL7, KIF15, RRAS2, TMA16, RRS1-DT, DTX3L, PLEKHF2, POLE3, PPIL3, MYD88, PLAAT4, CXCR4, UGT2A3, STARD4, DHX33, CAST, LNCAROD, MIS18A, STMN3, CDCA5, NIF3L1, ADORA2B, SHCBP1, HAUS6, CLIC3,
NEK2, SACK1D, NEIL3, RRM2, MSTN, CDK1, IFNL2, ALYREF, ETHE1, LSM2, KRT23, GALNT6, MGLL, CENPH, N4BP2, DPY19L1P1, S100A9, ALDH1A3, EGR3, DR1, DOK7, CANT1, CYB5A, PSRC1, TGM2,
SOCS2, MCM7, GET3, ASS1, MT1H, VAV3, MELK, NOL11, TPRKB, BMP7, CILK1, SPRR1A, PHB2, PTBP2, S100A12, CENPA, DCXR, CDC6, CDC20, ASB9, BAG5, UBE2C, CCND1, NDC80, DEPDC1B,
PCP4, PEF1, ADGRD1, KRT6B, LMNB1, RNASEH2A, LINC00592, CA2, CALML5, ATP6V1F, DUT, NCEH1, KRT81, KIF14, NCAPG, PRC1, RHPN2, SNRPA, CDC42EP5, CTSS, TAF12, NUDT1, NET1, SLC10A4, KIF18A,
S100A16, ELOF1, DHRS1, ACSL1, DKK1, SNRPD3, CIP2A, CENPE, SLC7A5, FOXM1, TTK, MIX23, CKS2, TMEM184C, KIF23, EXT2, DLEU2, APOL3, MRPL11, KLK6, RBM24, MTRR, CENPU, ORC3, KIF20A,
FXYD3, AMZ2P1, TRUB2, DNAJC9, S1PR3, SLC51A

Experiment: TFAP2C SIRNA HUMAN GSE15481 CREEDSID GENE 2892 DOWN
